BRD-K58288048_-666_HEPG2_6.0_h_10.0_um
Homo sapiens, Harmonizome dataset LINCS L1000 CMAP Signatures of Differentially Expressed Genes for Small Molecules

Set type: small molecule perturbation
Association: gene-small molecule associations by differential expression of gene following small molecule perturbation
Measurement: gene expression by L1000 assay

Increased expression (76):
- 1060P11.3
- AHNAK (AHNAK nucleoprotein)
- ANOS1 (anosmin 1)
- ARHGEF2 (Rho/Rac guanine nucleotide exchange factor 2)
- ARMCX2 (armadillo repeat containing X-linked 2)
- BLNK (B cell linker)
- CALCRL (calcitonin receptor like receptor)
- CCND2 (cyclin D2)
- CD93 (CD93 molecule)
- CHST15 (carbohydrate sulfotransferase 15)
- COLEC12 (collectin subfamily member 12)
- COTL1 (coactosin like F-actin binding protein 1)
- CRABP1 (cellular retinoic acid binding protein 1)
- CRISPLD2 (cysteine rich secretory protein LCCL domain containing 2)
- CRYBG1 (crystallin beta-gamma domain containing 1)
- CSGALNACT1 (chondroitin sulfate N-acetylgalactosaminyltransferase 1)
- CYBRD1 (cytochrome b reductase 1)
- DDIT4 (DNA damage inducible transcript 4)
- DIAPH2 (diaphanous related formin 2)
- DKK3 (dickkopf Wnt signaling pathway inhibitor 3)
- DYRK4 (dual specificity tyrosine phosphorylation regulated kinase 4)
- EDNRA (endothelin receptor type A)
- EFEMP1 (EGF-like fibulin extracellular matrix protein 1)
- EFNB2 (ephrin B2)
- EHF (ETS homologous factor)
- EMP1 (epithelial membrane protein 1)
- GREM1 (gremlin 1, DAN family BMP antagonist)
- H1-0 (H1.0 linker histone)
- HEPH (hephaestin)
- HERPUD1 (homocysteine inducible ER protein with ubiquitin like domain 1)
- HOXA10 (homeobox A10)
- IGFBP5 (insulin like growth factor binding protein 5)
- IL10RA (interleukin 10 receptor subunit alpha)
- INHBA (inhibin subunit beta A)
- KLF4 (KLF transcription factor 4)
- LGALS1 (galectin 1)
- LPAR6 (lysophosphatidic acid receptor 6)
- LTA4H (leukotriene A4 hydrolase)
- LXN (latexin)
- MAFB (MAF bZIP transcription factor B)
- MAP2K6 (mitogen-activated protein kinase kinase 6)
- MB (myoglobin)
- MFAP5 (microfibril associated protein 5)
- MGP (matrix Gla protein)
- MYO10 (myosin X)
- NLGN4X (neuroligin 4 X-linked)
- NPTX2 (neuronal pentraxin 2)
- NT5E (5'-nucleotidase ecto)
- NUPR1 (nuclear protein 1, transcriptional regulator)
- PADI2 (peptidyl arginine deiminase 2)
- PDE4B (phosphodiesterase 4B)
- PDGFD (platelet derived growth factor D)
- PFKM (phosphofructokinase, muscle)
- PLAU (plasminogen activator, urokinase)
- PLCB1 (phospholipase C beta 1)
- PPP1R3C (protein phosphatase 1 regulatory subunit 3C)
- PROM1 (prominin 1)
- PRR15L (proline rich 15 like)
- RAMP1 (receptor activity modifying protein 1)
- RARRES1 (retinoic acid receptor responder 1)
- RGS10 (regulator of G protein signaling 10)
- RNASE6 (ribonuclease A family member 6)
- RPL37A (ribosomal protein L37a)
- RUBCNL (rubicon like autophagy enhancer)
- SLC26A2 (solute carrier family 26 member 2)
- SOX9 (SRY-box transcription factor 9)
- STON1 (stonin 1)
- TMSB15A (thymosin beta 15A)
- TMT1A (thiol methyltransferase 1A)
- TNFSF10 (TNF superfamily member 10)
- TOR1A (torsin family 1 member A)
- TRIM2 (tripartite motif containing 2)
- TSPAN8 (tetraspanin 8)
- TUBA1A (tubulin alpha 1a)
- TXNIP (thioredoxin interacting protein)
- XIST (X inactive specific transcript)

Decreased expression (17):
- CCL19 (C-C motif chemokine ligand 19)
- CHORDC1 (cysteine and histidine rich domain containing 1)
- CXCL13 (C-X-C motif chemokine ligand 13)
- DHRS2 (dehydrogenase/reductase 2)
- DKK1 (dickkopf Wnt signaling pathway inhibitor 1)
- GCH1 (GTP cyclohydrolase 1)
- GLUL (glutamate-ammonia ligase)
- JMJD6 (jumonji domain containing 6, arginine demethylase and lysine hydroxylase)
- LSM6 (LSM6 homolog, U6 small nuclear RNA and mRNA degradation associated)
- MAGEA12 (MAGE family member A12)
- MAGEA3 (MAGE family member A3)
- MAGEA6 (MAGE family member A6)
- NR2F6 (nuclear receptor subfamily 2 group F member 6)
- NUP62 (nucleoporin 62)
- RBP4 (retinol binding protein 4)
- SSX1 (SSX family member 1)
- TLCD3A (TLC domain containing 3A)
